Organism: Mus musculus
Source: Enrichr library HDSigDB Mouse 2021
Set type: gene signatures collected for Huntington's disease research
Resource: https://www.hdinhd.org/

Genes (15):
- C3 (complement component 3)
- Galnt13 (polypeptide N-acetylgalactosaminyltransferase 13)
- Il1a (interleukin 1 alpha)
- Jrk (JRK helix-turn-helix protein)
- Maoa (monoamine oxidase A)
- Map3k21 (mitogen-activated protein kinase kinase kinase 21)
- Mtap (methylthioadenosine phosphorylase)
- Nova1 (NOVA alternative splicing regulator 1)
- Pla2g4a (phospholipase A2, group IVA (cytosolic, calcium-dependent))
- Rapgef5 (Rap guanine nucleotide exchange factor (GEF) 5)
- Raver2 (ribonucleoprotein, PTB-binding 2)
- Scarb1 (scavenger receptor class B, member 1)
- Slco4a1 (solute carrier organic anion transporter family, member 4a1)
- Taf4b (TATA-box binding protein associated factor 4b)
- Wdr35 (WD repeat domain 35)

Gene list: Genes Up-Regulated In Myotonic Dystrophy 1 Markers In Human Myoblasts GSE22498
Study: GSE22498
